Organism: Homo sapiens
Source: Enrichr library LINCS L1000 Chem Pert
Set type: genes differentially expressed after treatment with a drug or compound
Resource: https://clue.io/

Up-regulated or higher (93):
- GATA3 (GATA binding protein 3)
- DNAH9 (dynein axonemal heavy chain 9)
- CHD4 (chromodomain helicase DNA binding protein 4)
- NPAS1 (neuronal PAS domain protein 1)
- ARFRP1 (ARF related protein 1)
- ADCK2 (aarF domain containing kinase 2)
- NUDT7 (nudix hydrolase 7)
- GPX3 (glutathione peroxidase 3)
- ATP5MG (ATP synthase membrane subunit g)
- SNTB2 (syntrophin beta 2)
- SQLE (squalene epoxidase)
- NPHS1 (NPHS1 adhesion molecule, nephrin)
- BBS4 (Bardet-Biedl syndrome 4)
- DYRK2 (dual specificity tyrosine phosphorylation regulated kinase 2)
- NPHS2 (NPHS2 stomatin family member, podocin)
- ACKR4 (atypical chemokine receptor 4)
- FBXO11 (F-box protein 11)
- CDC42 (cell division cycle 42)
- GNAI3 (G protein subunit alpha i3)
- CALM1 (calmodulin 1)
- ARHGAP6 (Rho GTPase activating protein 6)
- AIMP2 (aminoacyl tRNA synthetase complex interacting multifunctional protein 2)
- VIPAS39 (VPS33B interacting protein, apical-basolateral polarity regulator, spe-39 homolog)
- TG (thyroglobulin)
- ATOSB (atos homolog B)
- GAS2 (growth arrest specific 2)
- DR1 (down-regulator of transcription 1)
- LOX (lysyl oxidase)
- BRCA2 (BRCA2 DNA repair associated)
- FAM234B (family with sequence similarity 234 member B)
- BUB1 (BUB1 mitotic checkpoint serine/threonine kinase)
- LIMK2 (LIM domain kinase 2)
- SOS2 (SOS Ras/Rho guanine nucleotide exchange factor 2)
- LSM14A (LSM14A mRNA processing body assembly factor)
- CDK10 (cyclin dependent kinase 10)
- HADHA (hydroxyacyl-CoA dehydrogenase trifunctional multienzyme complex subunit alpha)
- ATP8B2 (ATPase phospholipid transporting 8B2)
- CDKN1C (cyclin dependent kinase inhibitor 1C)
- ATP2A3 (ATPase sarcoplasmic/endoplasmic reticulum Ca2+ transporting 3)
- RAB5A (RAB5A, member RAS oncogene family)
- KIF18B (kinesin family member 18B)
- EPS15 (epidermal growth factor receptor pathway substrate 15)
- CELF2 (CUGBP Elav-like family member 2)
- NPBWR2 (neuropeptides B and W receptor 2)
- SHTN1 (shootin 1)
- FZD1 (frizzled class receptor 1)
- ASCL1 (achaete-scute family bHLH transcription factor 1)
- SEC61A2 (SEC61 translocon subunit alpha 2)
- ITM2B (integral membrane protein 2B)
- RASGRF1 (Ras protein specific guanine nucleotide releasing factor 1)
- PPP1R12B (protein phosphatase 1 regulatory subunit 12B)
- GNG5 (G protein subunit gamma 5)
- ARID4B (AT-rich interaction domain 4B)
- SMYD3 (SET and MYND domain containing 3)
- C6orf47 (chromosome 6 open reading frame 47)
- NPRL3 (NPR3 like, GATOR1 complex subunit)
- IGF2R (insulin like growth factor 2 receptor)
- LILRB3 (leukocyte immunoglobulin like receptor B3)
- GRM4 (glutamate metabotropic receptor 4)
- CUL9 (cullin 9)
- IDS (iduronate 2-sulfatase)
- ENTPD4 (ectonucleoside triphosphate diphosphohydrolase 4)
- PDE4DIP (phosphodiesterase 4D interacting protein)
- C6orf62 (chromosome 6 open reading frame 62)
- CD4 (CD4 molecule)
- ACSL5 (acyl-CoA synthetase long chain family member 5)
- CDH17 (cadherin 17)
- PODNL1 (podocan like 1)
- ASGR2 (asialoglycoprotein receptor 2)
- DYRK1B (dual specificity tyrosine phosphorylation regulated kinase 1B)
- RASGRP2 (RAS guanyl releasing protein 2)
- IFT81 (intraflagellar transport 81)
- RPS16 (ribosomal protein S16)
- KNG1 (kininogen 1)
- GRIK1 (glutamate ionotropic receptor kainate type subunit 1)
- ABHD2 (abhydrolase domain containing 2, acylglycerol lipase)
- RHOV (ras homolog family member V)
- RTN3 (reticulon 3)
- HUNK (hormonally up-regulated Neu-associated kinase)
- ALDH1A2 (aldehyde dehydrogenase 1 family member A2)
- G6PC2 (glucose-6-phosphatase catalytic subunit 2)
- ISG20L2 (interferon stimulated exonuclease gene 20 like 2)
- NRG1 (neuregulin 1)
- ECEL1 (endothelin converting enzyme like 1)
- LAMC3 (laminin subunit gamma 3)
- PDLIM2 (PDZ and LIM domain 2)
- NPTN (neuroplastin)
- ANK2 (ankyrin 2)
- PGRMC1 (progesterone receptor membrane component 1)
- CD86 (CD86 molecule)
- OTOF (otoferlin)
- IFNA2 (interferon alpha 2)
- FBXW10B (F-box and WD repeat domain containing 10B)

Down-regulated or lower (156):
CTSD, CYP4A11, NALF2, CFLAR, CLUL1, RFX5, BEX4, ASCL3, ITPKC, TMEM109, ASIC2, DPP3, DPF2, SMC4, HERC2P3, EI24, KYAT3, DFFB, BNC2, TARBP1, DRAP1, MGRN1, ATP5MJ, MLLT11, FRYL,
FCER1G, CXCR4, AGL, TERF2IP, ZNF768, ELAVL1, CAPG, USP22, CDC16, KCNK1, ABCG1, CHERP, NUBP2, ABHD17A, ICOS, PYGL, PIK3C2B, LHCGR, DTNA, GAPDH, PIN1, EPAS1, CADM1, AXIN1, AIF1,
EIF2B3, BID, LOC100508797, TDRD3, POLE2, PPP2R5D, BGN, TMEM8B, LDHC, LRP3, MIF, CSTA, NRIP1, EMC7, LONP2, NFKBIA, MIIP, ALX3, UBE2L6, CAV1, LHFPL6, AQP5, PPP2R5B, OGFRL1, COG7,
CASKIN2, MELK, DYRK4, DIP2A, KREMEN2, AOX1, HOXD10, FLVCR2, ARHGEF2, FSD1, HEXIM1, CDC5L, SATB1, OXA1L, GSTZ1, BHLHE40, HSPH1, LMO4, CCL5, AKR1C1, EVL, IKBKB, CDC25B, AGER, ANK1,
CCNC, GFPT1, CEP76, CLDN18, ARL4C, SINHCAF, ADSL, CAB39, CST6, DAPK2, SKIC2, ENDOU, MTHFD2, MMP2, HEMK1, ENOPH1, CNIH1, CD47, EHD1, GLI2, GRB10, ITCH, CHML, CD40, CDK9,
PARP1, CRCT1, PRDX6, IARS2, CAST, FAM184A, DMPK, MRPL15, PTPRO, ACTG1, ISYNA1, JADE2, EFCAB11, MISP, MICALL1, CHUK, ACOT7, POLD4, APOC1, GATA4, HSD17B2, KCNN4, ABHD6, ARPP19, GATA1,
KCND2, HAVCR1, DUSP3, CAV2, CHST3, OR1D2

Gene set: CPC006 HT115 6H-fluspirilen-4.21
